CPC018 ASC 24H-forskolin-10.0
Homo sapiens, Enrichr library LINCS L1000 Chem Pert

Set type: genes differentially expressed after treatment with a drug or compound
Resource: https://clue.io/

Up-regulated or higher (37):
AKR1A1 ANAPC5 ANXA2P2 BAHCC1 CCKBR CCND2 CTNNAL1 DOCK9 DUT FBLN2 GABRA6 GABRG2 GJB3 HTR3A HTR5A IFNAR1 IFT122 IQCH ITGBL1 KERA L1CAM MEAK7 MIF MPP3 MVB12B
MYC NOP14-AS1 NRG1 PPP2R5B PPP2R5C PUS7L RAD50 RELB SNHG20 TAFAZZIN TM4SF1 UBR7

Down-regulated or lower (49):
GFAP, EDDM3B, PDE4DIP, NR0B2, AVEN, BLOC1S1, NR0B1, HESX1, EP400, IFI44L, ATXN7L1, DNAH3, UBE3B, CDK2, CR2, CHD3, TBKBP1, EIF3M, GP2, DPYSL4, EAF2, ABCF3, SLC2A6, GHR, ADAMTS8,
BFAR, SGCB, AP3D1, ASAP3, BLNK, IFT81, CAPN10, CAPRIN2, CNOT8, IGF2R, CHD7, RRS1, ADRB3, RASGRF1, PIN1, CNOT6, CD69, SPP1, TMED10, ASPH, ICAM3, AKAP8L, ADGRE5, STK10
